Organism: Rattus norvegicus
Source: Enrichr library TG GATES 2020
Set type: genes differentially expressed in rat or human cells and tissues after a compound
Resource: https://toxico.nibiohn.go.jp/english/

Genes (168):
Srxn1, Bmf, Ptprf, Pmvk, Letm1, Ccnl2, Hspa4l, Pmepa1, Elapor1, Cenpk, Mknk2, Fkbp4, Chmp4c, Fnip2, Gadd45b, N4bp1, Gldc, Klhl7, Fabp4, Txnrd1, Igfbp2, Ccl21, Slc6a6, Dnajb4, Fam13a,
Ccdc25, Id2, Cryz, Alas1, Tmem248, Tppp, Mdm2, Akr1c19, Ugt2b1, Abcc3, Avpr1a, Adipor2, Thoc5, Pprc1, Tmem144, Cfap36, Fam89a, Mcm4, Cyyr1, Pabpc1l2a, Tmcc2, Idi1, Itsn2, Acsl3, Atf4,
Insig2, Epb41, Fdft1, Ubxn8, LOC102555400, Pla2g12a, Ephb6, Paqr7, Per3, Fdps, Rcor3, Flvcr2, Vegfb, Pdp2, Sez6, Rb1, Ikbip, Ermard, Pde12, Topbp1, Pcsk9, Sltm, Pabpn1, Vps33a, Id1,
Nsdhl, Ccn2, Chka, Arhgef19, Fam111a, Afp, Bcl2l1, Trib3, Ghrl, Cgn, Krt79, Tm4sf4, Hhex, Ssx2ip, Klrg1, RGD1559600, Igf2bp3, Cth, Ppan, Cbx5, Slc16a12, Acacb, Hsd17b7, Hycc2, Anp32a,
Mical2, Eml4, LOC100912093, Fam171b, Wnk1, Rbm39, Inhba, Cyp51, Tcea3, Lpin1, Htatip2, Ifi44l, Dyrk2, LOC102554026, Tle1, Insig1, Dhcr7, Adgrg2, Crybg2, Aox1, Msmo1, Cxcl13, Cux2, Prickle1, Gpcpd1,
Slc10a2, Gpd1l, Slc38a3, Slc13a4, Slco1a4, Foxh1, Tiparp, Prps2, Prxl2a, Mal2, Xkr8, Leng1, Maff, Mt2, Bmpr2, Ier3, Cers6, Csad, Proser2, Rufy3, Nceh1, Rnf152, Lin7a, Hes6, Gskip,
Cyp3a23-3a1, Il1a, Gpx2, Slc22a5, Aldh1a1, Pilra, Map2k6, Ppp4r2, Etfrf1, Mga, Acy3, Ldaf1, Tsc22d4, Mcm10, Rbm5, Hmox1, Tom1l3, Sowahc

Gene list: 9hr triazolam
